Organism: Homo sapiens
Source: Enrichr library LINCS L1000 Chem Pert
Set type: genes differentially expressed after treatment with a drug or compound
Resource: https://clue.io/

Up-regulated or higher (33):
- MAFF (MAF bZIP transcription factor F)
- FOSB (FosB proto-oncogene, AP-1 transcription factor subunit)
- SAT1 (spermidine/spermine N1-acetyltransferase 1)
- HHEX (hematopoietically expressed homeobox)
- SYNM (synemin)
- EMP1 (epithelial membrane protein 1)
- MEIS2 (Meis homeobox 2)
- CCL20 (C-C motif chemokine ligand 20)
- CSTA (cystatin A)
- GATA3 (GATA binding protein 3)
- UBE2E3 (ubiquitin conjugating enzyme E2 E3)
- DUSP10 (dual specificity phosphatase 10)
- S100A9 (S100 calcium binding protein A9)
- FZD7 (frizzled class receptor 7)
- ITPR1 (inositol 1,4,5-trisphosphate receptor type 1)
- HBB (hemoglobin subunit beta)
- AZGP1 (alpha-2-glycoprotein 1, zinc-binding)
- S100A7 (S100 calcium binding protein A7)
- ADAMTS5 (ADAM metallopeptidase with thrombospondin type 1 motif 5)
- GPATCH8 (G-patch domain containing 8)
- CHST15 (carbohydrate sulfotransferase 15)
- NIBAN1 (niban apoptosis regulator 1)
- MBOAT7 (membrane bound acylglycerophosphatidylinositol O-acyltransferase MBOAT7)
- KYNU (kynureninase)
- MEF2C (myocyte enhancer factor 2C)
- CTSH (cathepsin H)
- DYNLT3 (dynein light chain Tctex-type 3)
- PEX11A (peroxisomal biogenesis factor 11 alpha)
- PLAT (plasminogen activator, tissue type)
- TMEM45A (transmembrane protein 45A)
- PHLDA1 (pleckstrin homology like domain family A member 1)
- H2BC21 (H2B clustered histone 21)
- SOCS2 (suppressor of cytokine signaling 2)

Down-regulated or lower (33):
- IGLJ3 (immunoglobulin lambda joining 3)
- IGKV4-1 (immunoglobulin kappa variable 4-1)
- IGLV3-19 (immunoglobulin lambda variable 3-19)
- PON2 (paraoxonase 2)
- RBP4 (retinol binding protein 4)
- GUSBP11 (GUSB pseudogene 11)
- IGL (immunoglobulin lambda locus)
- PRAME (PRAME nuclear receptor transcriptional regulator)
- KPNA2 (karyopherin subunit alpha 2)
- IGLV2-23 (immunoglobulin lambda variable 2-23)
- FSTL1 (follistatin like 1)
- IGHD (immunoglobulin heavy constant delta)
- LAPTM4B (lysosomal protein transmembrane 4 beta)
- FXYD2 (FXYD domain containing ion transport regulator 2)
- NEFL (neurofilament light chain)
- CDC20 (cell division cycle 20)
- IGLV1-40 (immunoglobulin lambda variable 1-40)
- FRZB (frizzled related protein)
- IGLL3P (immunoglobulin lambda like polypeptide 3, pseudogene)
- NRIP1 (nuclear receptor interacting protein 1)
- CXCL9 (C-X-C motif chemokine ligand 9)
- S100P (S100 calcium binding protein P)
- IGHM (immunoglobulin heavy constant mu)
- KCNJ16 (potassium inwardly rectifying channel subfamily J member 16)
- IGKC (immunoglobulin kappa constant)
- CAPN1 (calpain 1)
- TTC39A (tetratricopeptide repeat domain 39A)
- LEFTY1 (left-right determination factor 1)
- GNAQ (G protein subunit alpha q)
- IGKV1-5 (immunoglobulin kappa variable 1-5)
- CCDC86 (coiled-coil domain containing 86)
- FOLR1 (folate receptor alpha)
- SLPI (secretory leukocyte peptidase inhibitor)

Set: LJP007 HCC515 24H-pazopanib-3.33
